Organism: Homo sapiens
Source: Harmonizome dataset Carcinogenome Chemical Perturbation Carcinogenicity Signatures
Set type: small molecule perturbation
Association: gene-small molecule perturbation associations by differential expression of gene following small molecule perturbation
Measurement: gene expression by L1000 assay

Increased expression (39):
AGR2, ST3GAL5, STAP2, E2F2, MEF2C, SPAG4, CXCL2, PPP1R13B, LSM6, BACE2, SMPX, SLC25A11, AXIN1, IGHMBP2, TNNT3, TNNC2, COX6A2, MCUR1, ATP2A1, MYOT, HBA1, MYL11, TPM3, CASQ1, TNNI1,
RERGL, HRC, HOMER1, PTPRK, CAMK2G, DUSP13A, CSRP3, FBXW7, PGM5, ADGRF5, PYGM, CKM, TBX2, PCCA

Decreased expression (18):
LAP3, KRT14, PMM2, TRAPPC3, OXA1L, HMG20B, RPS5, DCK, CANT1, TIPARP, WAPL, PRPF4, RBM34, SLC7A7, NUDT9, SLC12A7, HOXA7, SLC31A2

Gene set: CRCGN015_MCF10A.TP53.M_24H:F06
BRD-K63993117 11.39 um perturbation at 24 h in MCF10A.TP53.M (Carcinogenome)
